# Bone-Anabolic Osteoprotective Skeletally Mature GSE83506 1

Organism: Mus musculus
Source: Enrichr library RNAseq Automatic GEO Signatures Mouse
Set type: genes differentially expressed between conditions of a GEO RNA-seq study

Up-regulated or higher (248):
Slc25a5, Slc8a2, Cd2ap, Rragd, Chchd7, Bmper, Sp7, Fzd5, Ablim2, Golm2, Angpt1, Plxnb1, Oxsr1, Usp44, Esx1, Lrp4, Greb1l, Inava, Pde1b, AU021092, Scn3a, Irag1, Lifr, Rap1gap2, Rhpn2,
Snap91, Nudt12, Hdac9, Ap1s2, Ptgfrn, Tnc, Als2cl, Clec2l, Ooep, Ero1b, Slc6a15, Agmo, Isoc1, Magea13, Prkaa2, Pcp4l1, Phtf2, Asb4, Xlr, Elovl4, 9330159F19Rik, GM20388, Megf10, Fbxw7, Zbtb46,
Abcd2, Tlcd4, Pde7b, Hectd2, Plekhh1, Fndc3a, Adarb1, Thbs1, Lims2, Pag1, Slc16a1, Glrb, Slc36a1, Tspan13, Tbx2, Rnf144b, Smpd3, Atp1b2, Tpd52, Smoc2, Tmem117, Klf2, Armcx4, Panx3, Fetub,
Agtr1a, Sis, Zfp618, Unc5b, Actr3b, Pcsk6, Abhd6, Sgk3, Chd7, Ehf, Depdc7, Lingo1, Pde1a, Vwa7, Galnt5, Megf9, Plac9, Skil, Thg1l, Nr4a2, Scube3, Morc4, Ephb2, Hoxb13, Il12rb2,
Gpc1, Tec, Rbpms2, Spon1, Zfp467, Itih5, Prr5l, Hivep2, Camk4, Efna3, Ifnlr1, Proser2, Ccnd1, Ube3d, Hipk2, Wnt6, Papss2, Fhl5, Pkia, Abca6, Gm8343, Srgap1, Larp1b, Phospho1, Slc6a4,
Ano3, Robo2, Tspan2, Runx2, Hjv, Phex, Tiam2, Mtus2, Dgat2, Rapgef4, Bmp2k, Dennd4a, Slc2a13, Klf4, Tspan12, Rras2, Obscn, Pth1r, Tmem254, Plekhb2, Stk39, Fbp1, Fam234b, Cysltr1, Chn1,
Nrip3, Epas1, Mpp7, Slc9a2, Enpp5, Adam19, Sh3bp4, Nhsl1, Dock8, AI854703, Qsox2, Matn3, Lhx2, Hspa4l, Nxf3, Nrp2, Coxfa4l3, Foxo1, Ppm1e, Homer2, Wnt5a, Rnf43, Myzap, Alox8, Fst,
Dnajc6, Myom1, Nuak1, Neurl1a, Net1, Mef2c, Insc, Pmepa1, Gng2, Cxcl12, Plag1, Trem2, Kif21a, Fam81a, Cimap1c, Gm2a, Fgd3, Greb1, Hapln1, Clic5, Dkk1, Smtnl2, Lrrc1, Fign, Rrp12,
Smpdl3b, Cobll1, Lyrm9, Igf2bp2, Cpeb1, Galnt18, Hk2, Pde5a, Rab15, C1galt1, Sort1, Map3k5, Raph1, Iqgap2, Cspg4, Col23a1, Heph, Arhgef33, Dysf, Zdhhc2, Tbxas1, Scn1a, Gm10487, Abi3bp, Tnfrsf11b,
Rcl1, Lyn, Msi1, Amacr, Penk, Gbgt1, Bambi, Ibsp, H2-K1, Dlx5, Rnf125, Rflnb, Inpp5a, Fam241a, Gm12411, Pdlim1, Cd1d1, Ca13, Enpp4, Rabgap1l, Rasgrp2, Col9a1, Serpinb8

Down-regulated or lower (250):
P2ry10b, Fbxl13, Ccl7, Dok4, S1pr2, Eeig2, Rigi, Plxdc2, Cdh17, Mtmr11, Pdk4, Fam217b, Sfrp2, Abcd1, Kcnd1, Kif3c, Smarca2, Gm6020, Prkar2b, Ankrd13d, Sh3d19, Ehd2, Adamtsl4, Tvp23a, Plpp3,
GM45233, Medag, Aox1, Gas1, Foxf1, Hsd17b11, Cdc42ep5, Rab3il1, Matn2, Ifitm6, Sned1, Hacd4, Prss23, Cav1, Cdkn1b, Cd34, Camsap3, Myo18b, Cdc14a, Svil, Clip3, Sntb2, Fzd2, Pla2r1, Axl,
Mndal, Radil, Crocc2, Crabp2, Arhgef25, Tnfsf12, Mpnd, Cavin2, Zfp30, Or2v1, Slc1a3, Il17rc, Stard9, Abca9, Dkk2, Klhdc8a, Plpp1, Ccng2, Fam169b, Ncoa4-ps, Dkk3, Vwa5a, Pfkp, Gm5621, Dipk1a,
Masp1, Camkk1, Il4ra, Nfkbie, Slc26a10, Cav2, Aqp5, Rab30, Trim2, Tmem44, Psmb8, Cplx2, Hdac7, Eva1c, Osgin1, Tgfbr2, Ccdc28b, Ntn1, Wdr19, Grk3, Cd248, Clec2d, Aldh2, Tmem106a, Fam171a2,
Grk5, Fam131b, Baiap2, Calml4, Sall2, Vcam1, Bin1, Gm15446, Zbp1, Ssc5d, Edil3, B4gat1, Pcdhgc3, Gjc2, Ccdc85b, C1qtnf1, Parp10, Akap12, Jade2, Fhdc1, Parp9, Osbpl3, Thra, Ccn3, Vsig10,
Plat, Dram1, Tgfbr3, Tpst1, Zfp521, Ctxn1, Lix1l, Limd2, Sting1, Slc6a8, Col16a1, Gm7241, Ajm1, Slc12a7, Srpx, Gstt1, Cdh26, Mab21l1, Ccdc141, Osr1, Ccdc102a, Fes, Bcl6, Hspa1b, Hic1,
Tapbp, Flrt1, Paqr7, BC025446, Ndrg3, P2rx7, Lmod1, Armh1, Rbms3, Lmcd1, Nmi, S100a10, Rapgef3, Gm6161, Tap2, Fam53b, Mest, Tpbg, Marcksl1, Six1, Nudt17, Cnn3, Vash2, Nphp3, S100a4,
Ca5b, Slc35e3, Slco1a5, Magee1, Gamt, Trim30d, Tnnc1, Acsf2, Il1r1, Pdpn, Fbln5, A4galt, S100b, Lhx6, Mov10, Ralgds, Ddah2, Iffo1, Hk1, Ctsb, Unc13c, Me3, Znhit6, Klc3, Rab36,
Asl, Gm43064, Dtx3l, Cemip2, Wdr6, Sh2d4a, Inka1, Cbx6, Clip4, Tubb2b, Plekha4, Chst2, Papss1, Chst7, Zcchc24, Ccdc170, Nhsl2, Pbx1, Prlr, LHFP, P2rx6, Otulinl, Ccl9, Twsg1, RP23-317B21.2,
Drp2, Col5a3, Tmem198b, Cx3cl1, Casp12, Fbn1, Rnase10, Gm6158, Alox5ap, Ly6f, Psme1, Epor, Dock9, Cdc42ep2, Fchsd1, Gm4609, Cubn, Diras2, Il34, Rps15a-ps7, Fstl1, Scg5, Scara5, Parp14, Fgfr4

Study: GSE83506
